# clozapine mus musculus gpl81 gse6511 chdir

Organism: Mus musculus
Source: Enrichr library Drug Perturbations from GEO 2014
Set type: genes differentially expressed after treatment with a drug or compound
Resource: http://www.ncbi.nlm.nih.gov/geo/

Up-regulated or higher (26):
- Actb (actin, beta)
- Alcam (activated leukocyte cell adhesion molecule)
- Bhlhe40 (basic helix-loop-helix family, member e40)
- Camk2a (calcium/calmodulin-dependent protein kinase II alpha)
- Cdh2 (cadherin 2)
- Chrm1 (cholinergic receptor, muscarinic 1, CNS)
- Clec2d (C-type lectin domain family 2, member d)
- Dbp (D site albumin promoter binding protein)
- Eny2 (ENY2 transcription and export complex 2 subunit)
- Gapdh (glyceraldehyde-3-phosphate dehydrogenase)
- Ggnbp2 (gametogenetin binding protein 2)
- Gm4354 (predicted gene 4354)
- Gnb1 (guanine nucleotide binding protein (G protein), beta 1)
- Grin1 (glutamate receptor, ionotropic, NMDA1 (zeta 1))
- Ilf2 (interleukin enhancer binding factor 2)
- Junb (jun B proto-oncogene, AP-1 transcription factor subunit)
- Mef2c (myocyte enhancer factor 2C)
- Mettl5 (methyltransferase 5, N6-adenosine)
- Nfix (nuclear factor I/X)
- Ngp (neutrophilic granule protein)
- Slc15a4 (solute carrier family 15, member 4)
- Snn (stannin)
- Tm2d1 (TM2 domain containing 1)
- Vamp1 (vesicle-associated membrane protein 1)
- Wdr26 (WD repeat domain 26)
- Ythdc1 (YTH domain containing 1)

Down-regulated or lower (46):
Stim1 Bacc1 Col4a1 Selenbp2 Scd1 A4galt Atp6ap1 Fbxw4 Pfdn2 Btbd3 Adcyap1r1 Rhoa Nucks1 Penk Srsf4 Sh3bp2 Myh7 Serpinf2 Mbd6 Ins2 Npepps Sgpp1 Lcat Reg2 Kcnj9
Klc1 Mgst2 Aopep Stk40 Fabp7 Hmgcr Sema4b Bmal1 Gstm3 Tssc4 Fbxl15 Tcea2 Glul Ssr3 Dcx Gabrb2 Arnt2 Exosc5 L1cam Gipc1 S100a13

Study: GSE6511
